# ivermectin

Organism: Homo sapiens
Source: DSigDB
Evidence: expression signature from Connectivity Map microarrays

Down in HL60 cells (2):
- ADM (adrenomedullin)
- LINC00273 (long independently transcribed non-coding RNA 273)

Down in MCF7 cells (2):
BRINP3, FGFR3

Up in MCF7 cells (37):
- VEGFA (vascular endothelial growth factor A)
- PHLDA1 (pleckstrin homology like domain family A member 1)
- GRB10 (growth factor receptor bound protein 10)
- NUPR1 (nuclear protein 1, transcriptional regulator)
- BHLHE40 (basic helix-loop-helix family member e40)
- DDIT3 (DNA damage inducible transcript 3)
- CD55 (CD55 molecule (Cromer blood group))
- CEBPG (CCAAT enhancer binding protein gamma)
- SLC7A11 (solute carrier family 7 member 11)
- CEBPB (CCAAT enhancer binding protein beta)
- TXNIP (thioredoxin interacting protein)
- PPM1E (protein phosphatase, Mg2+/Mn2+ dependent 1E)
- ATF3 (activating transcription factor 3)
- EGR3 (early growth response 3)
- ASNS (asparagine synthetase (glutamine-hydrolyzing))
- PMAIP1 (phorbol-12-myristate-13-acetate-induced protein 1)
- GADD45A (growth arrest and DNA damage inducible alpha)
- MAFF (MAF bZIP transcription factor F)
- TRIB3 (tribbles pseudokinase 3)
- ICAM1 (intercellular adhesion molecule 1)
- NFIL3 (nuclear factor, interleukin 3 regulated)
- TNFAIP3 (TNF alpha induced protein 3)
- GDF15 (growth differentiation factor 15)
- AREG (amphiregulin)
- CHAC1 (ChaC glutathione specific gamma-glutamylcyclotransferase 1)
- BCL2L11 (BCL2 like 11)
- BIRC3 (baculoviral IAP repeat containing 3)
- GTPBP2 (GTP binding protein 2)
- AKIP1 (A-kinase interacting protein 1)
- TLR2 (toll like receptor 2)
- DDIT4 (DNA damage inducible transcript 4)
- NUAK2 (NUAK family kinase 2)
- RIGI (RNA sensor RIG-I)
- NEDD9 (neural precursor cell expressed, developmentally down-regulated 9)
- PCK2 (phosphoenolpyruvate carboxykinase 2, mitochondrial)
- INHBE (inhibin subunit beta E)
- SLC1A4 (solute carrier family 1 member 4)
